# HMGA2 KD HUMAN GSE43741 CREEDSID GENE 2854 DOWN

Organism: Homo sapiens
Source: ChEA3 benchmark signatures
Content: genes that go down after a single transcription factor is knocked out, knocked down or overexpressed (GEO study)

Genes (196):
ABCG2 ABI3BP ADGRF5 AGR2 AK5 AMPH ANOS1 APCDD1L APOBEC3G AREG ARL4C ARRB1 ATP6V0A4 BANK1 BMP4 BST2 CARD6 CCBE1 CCL2 CCL28 CCN3 CD82 CD96 CDA CDH11
CDH12 CDH18 CEMIP CFH CHN2 CHRDL1 CHRM3 CLMP CNTN5 CORO2B COX7B2 CPA4 CPEB2 CRLF2 CRYBG1 CSAG1 CSF1 CST1 CST2 CTNNBIP1 CYRIA DNAH2 DSEL DUSP10 DUSP6
EDIL3 EDNRA EFEMP1 EIF5A2 ELMO1 ENPP2 ENTPD3 EPAS1 EREG EVA1A EVI2A F13A1 F2RL1 F2RL2 FAM114A1 FOXA2 FRMPD4 FSIP2 FZD8 GABRA3 GABRE GALC GALNT3 GALNT5 GBP2
GBP3 GEM GMFG GPX3 GRAMD2B GSTM4 H2BC1 HAS2 HEG1 HSD17B2 IFI44 IFIT2 IL18 IL7R JAG1 KCNAB2 KCNQ3 KCNS3 KIAA1217 KLHL4 KRT19 KRT81 KYNU L1CAM LAPTM5
LIPH LPXN LRRN1 LTBP1 LY96 MAL2 MAMLD1 MAOA MAPK13 MBP MCTP2 MEF2C MIR1287 MLPH NCAM2 NCF2 NDP NNMT NRG1 NRK NUAK1 OAS2 OLFML3 OVCH2 PAG1
PAGE5 PDE7B PLLP PLPP3 PLPP4 PLXDC2 PPARG PPP2R3A PRSS23 PTGES PTX3 RAB27B RCAN3 RFPL4A ROR1 RPL34-DT S100A3 S100A4 SAMD9L SCARA3 SDC2 SDR16C5 SDR42E1 SECTM1 SERINC2
SERPINB5 SH3RF2 SHANK2 SHC3 SLAMF7 SLC14A1 SLC16A2 SLC38A4 SLCO3A1 SLITRK1 SMIM14 SNTB1 SORCS3 SP140 SPDEF SPOCK1 SPTLC3 SQOR SRPX SSX2 TCEA3 TCP11L2 TENM2 TENT5C TGFA
THRB TIMP4 TLR3 TLR4 TM4SF19 TMCO4 TMEM255B TMPRSS15 TNC TNFRSF21 TNFSF10 TOX TRANK1 TRERF1 TRIB2 TSPAN1 TSPAN8 UBA7 VSIG1 XAF1 ZG16B
